Gene set: Human CD4+Tlyphocytes 61 years vs 81 years GSE62373 aging:185
Species: Homo sapiens
Database: Enrichr library Aging Perturbations from GEO
Study: GSE62373
Set type: genes differentially expressed between older and younger samples
Resource: http://www.ncbi.nlm.nih.gov/geo/

Up-regulated or higher (251):
FCN1, D2HGDH, NGFR, S100A4, ATP5PF, RPL27, B2M, DHRS1, CDC37, TOMM7, MYL12B, ATG7, OSCAR, CCL3L1, RPS15A, RPL38, GSTP1, TMEM205, GMFG, JAML, TMED9, MRPL33, ASGR1, MYOM2, CHST13,
H4C3, CELA1, HLA-DRB3, RN7SL1, FHIT, HLA-DPA1, ATP10D, TMEM258, COX7C, RPL13AP6, H2AC4, RPS27, WDR83OS, GMIP, ATP5PD, MSN, LGALS2, MARCO, CHN1, GSDMD, NDUFA1, GHRL, RPS19, ATP5MK, RPL36AL,
IL17RB, TYMP, COXFA4, RPL11, H4C2, RPL18A, RPL21, LAMTOR2, COX17, JUN, CBR3, RPL17, NDUFA12, TMEM107, LAIR2, IFITM1, RPS21, ADTRP, RPL27A, RPS4X, RPS28, ANPEP, CD163, RPS9, ATP5MF,
H4C8, DPYSL2, HLA-DRB1, RPS24, RPL35, COX6C, H2BC7, FARSB, BTK, NINJ2, PSAP, CCL3L3, CSNK2B, KYNU, PPT1, IFITM2, RPS29, LILRA3, CCND3, SIGLEC16, NDUFA3, RPS3, PYCARD, UBB, RNF181,
VAMP8, TMEM256, FCGRT, TMSB4X, S100A8, NDUFS7, TYROBP, VAV3, TPT1, SERF2, RPS10, H2AC8, GIMAP4, CKLF, MT1X, DOCK2, RPL19, TLR8, SSU72, TMA7, RPL24, RPS11, RPL5, MGST2, CFL1,
ZNF467, DHX32, TMEM160, CSMD2, MYL12A, DPYSL5, PLAAT4, CAP1, NDUFB2, MSRA, CST3, RPS26, CEBPB, CCL3, RPL12, PGGHG, HCST, ADCY3, RPS26P11, LOC729603, NOP53, KRTCAP2, STIP1, ZNF486, GJD3,
COX5B, GLIPR2, MS4A6A, LAMTOR4, PSMB3, ERI3, NOP10, MYL6, RPS25, CTSB, GSTM1, FARS2, IFI27L2, S100A6, F13A1, H2AC18, H2AC12, SLIRP, RNU11, EGR1, MT1F, H2BC8, MAP3K11, GSTM2, CLEC4D,
HOXA6, SAG, RPS12, RPL13AP20, SNHG5, ATOX1, H2AC20, RACK1, TMSB10, CELSR3, ANXA5, COX7A2, EIF3E, PFDN5, SCD, UQCRQ, TXNIP, RPPH1, RPS18, LY96, EEF1A1, COX4I1, ATP5F1EP2, IFI30, LILRB3,
RPL18, H1-3, CD52, RPL30, NEDD8, ERAP2, RNF144B, MCOLN2, EGR2, RPL35A, OXLD1, ECHDC3, DAD1, HLA-DMB, DOK1, HLA-DMA, FTL, RPS20, SPNS1, RPS14, RPS13, FCGBP, SAE1, SMAP2, OAZ1,
RNASE2, GPX1, GLOD5, KRT1, FCER1G, RPLP2, GSTT1, KISS1R, EDAR, NPC2, RNASE6, SCARNA9, H2BC3, IL18, RPL39, RPL13AP3, CFD, DPYSL4, ATP6AP1, RBIS, SRGN, RPS27A, RPL23, ALPP, VSX2,
CCDC167

Down-regulated or lower (349):
KDM3A, MRPS35, NBL1, SP4, CHPF2, HDGFL3, NXPE3, PEX14, TNFRSF25, CD2AP, DLD, PHLDA1, SNORA64, RPF1, WRN, STRAP, WHAMM, GJB6, NMRK1, AEBP2, MFAP1, GZMA, EIF3J, VOPP1, ZNF91,
RCL1, DUSP6, SNX13, DMAC1, KAT6B, IDI1, ERLEC1, ISCA1, MORC3, SCGB3A1, EIPR1, ISOC1, DEFA1, FGFR1OP2, GZMB, CAVIN4, SBDSP1, KAT2B, SOCS2, PRMT2, EIF2A, RSRC2, GPAT4, AUTS2, TPM3P9,
GOLT1B, NDFIP1, GPR65, CCL28, WASHC4, PTGES3, MAP3K8, UBE2H, KIF5B, DRAM2, DNAJB14, ZBTB11, CALHM1, MFF, ITPR1, CDC42SE2, CSGALNACT2, ZZEF1, PTGDS, BCL9L, ADRB2, GNLY, PPP1R16B, CXCR5, CASP8,
ITGA4, NOLC1, SSBP4, DLAT, RNF113A, NPAT, CRY1, CGRRF1, YME1L1, GDPD5, CDC5L, CWC25, CDK6, SPATA13, C21orf91, RHOH, CAMK2N1, EIF4A3, SUB1, CSGALNACT1, MED6, MRPL16, BMI1, SLC2A1, DGKQ,
SPON1, TAB2, ISG20L2, B3GNT2, ETF1, SNPH, NOP58, RRAGD, OTULINL, UQCRC2, CTR9, LYAR, UBA2, HES4, ID3, GNAI3, SIRT1, RLIG1, SLC39A8, CPD, UAP1, GZMH, PLEKHA1, PDE4D, HSPA14,
NKG7, SPATS2L, NAAA, CGAS, PCED1A, SNHG15, IKZF5, SLBP, PEX1, FBXO42, PPP3CC, ZSCAN18, NR1D2, TBL1XR1, PKN2, GOLPH3, PPFIBP2, RNF19B, RBM33, VPS37B, CBX4, TPM4, COMMD2, YTHDF3, HNRNPL,
BCLAF1, VPS4B, CLIC3, CTSW, JAK1, IFI44L, APOBEC3A, TFB2M, DYNLRB2, KIF21A, ADGRG1, NDUFAF6, RIOK3, ARID4B, TMED7, DEFA1B, HLA-C, RRAS2, SPATA2L, NFE2L2, TCEAL2, PNP, GALNT4, CCZ1B, PASK,
RBM34, CEP128, PTPRC, JMY, IFNG, C1GALT1, SIK1, MDFIC, HLA-DQB1, PROK2, STAMBPL1, EIF2AK2, SNORD25, LPIN2, GNG2, RORA, GPBP1L1, IFIT2, NECTIN3, PTP4A1, B4GALT5, SERINC1, DOCK8, CASD1, PCF11,
NRIP1, TUFT1, COPS4, DDX3Y, FGFBP2, MTMR6, PNPLA8, PRF1, RANBP9, DDX27, SLC25A36, IRAK2, DPY19L1, KRR1, MX1, RBM3, AKR1C3, EP300, EMBP1, NR4A2, CSNK1G2, IL18RAP, ROBO3, TCEA1, DEFA3,
TMC8, WSB2, RLF, CCR4, S1PR5, CDK5R1, ZNF791, CLK1, NR2C2, SNIP1, G3BP1, STXBP3, ING2, LONRF1, STT3B, TXNDC11, DUSP8, SMIM19, GADD45A, PRR5L, RYBP, SF1, UGCG, DPP4, CEP350,
RAB11FIP5, GNA15, ZNF683, IFI44, AMD1, MBP, CITED2, SEC14L2, PPP2R5E, PJA2, PLCH2, EPHA4, SEC11C, TENT4B, XPOT, SKIC3, PRSS23, TOB1, ADNP, MEIS3P1, CRIP2, NAA50, SNORA25, NSRP1, ATAD1,
PELO, MYC, CCL5, ELL2, RIOX1, LRP10, LMNA, KLRG1, MNT, RELCH, CHMP2B, RBBP7, SPIN1, CXorf38, SLC10A3, ATF1, PHACTR2, PPIA, DNAJC15, TGFBR3, TMEM245, CCNH, OSBPL8, ZNF331, PRRC1,
HDAC4, NT5E, SMAD7, CD8A, CNTNAP1, NCAPG2, INSIG1, LAPTM4B, RNF166, SPTY2D1, G3BP2, YEATS4, ABCB1, MED27, C3AR1, MAN1C1, RETN, IKZF3, LRRN3, TTI2, SLU7, GOLGB1, RPS4Y1, ZBTB43, SFXN1,
HAT1, TYW3, DNAJA1, SIRAL2, TP53INP2, STOM, SLC71A1, HIF1A, NIPSNAP1, CREBRF, ZNF83, CREBBP, DUSP5, PPRC1, BCOR, TGFBRAP1, DR1, PRKAR1B, ZRANB1, IPO8, KLF12, SMARCA5, ZBTB10, SRSF7
